Organism: Rattus norvegicus
Source: Enrichr library DrugMatrix
Set type: genes differentially expressed in rat or human cells and tissues after a compound
Resource: https://ntp.niehs.nih.gov/drugmatrix/

Up-regulated or higher (329):
A2m, Abcb11, Acads, Acbd6, Acox1, Acsm2, Adora1, Adra1b, Adtrp, Afg3l2, Auh, Ak2, Ak3, Akr1c14, Amacr, Anapc2, Ang, Ap2m1, Apcs, Apoa1, Apoc1, Apoe, Araf, Arf5, As3mt,
Asgr1, Asgr2, Asic3, Atp5mc1, Atp5mc3, Atp5pb, Azgp1, Bri3, Bud31, Bzw1, C1s, C4bpa, C5h1orf50, Ca5a, Canx, Capn15, Cars1, Ccng1, Ccs, Cd302, Cdo1, Cela1, Cept1, Ces1c, Cfi,
Chst10, Churc1, Cisd1, Cldn3, Cmbl, Cmpk1, Copb2, Cops2, Cops4, Cox7b, Cp, Cpn1, Cpt1a, Creg1, Crot, Crym, Ctsl, Cx3cl1, Cxcl1, Cxhxorf38, Cyb5a, Cyp1a2, Cyp2c6, Cyp2e1, Cyp3a23-3a1,
Cyp8b1, Dapk1, Ddx24, Decr1, Dgat2, Dhrs7, Dmgdh, Dnajc12, Uox, Dnmt1, Dpyd, Dpys, Dram2, Dstn, Eci3, Eef1b2, Eef1e1, Eef2, Ei24, Eif2s1, Eif2s2, Eif3a, Eif3g, Eif4a1, Emc3,
Enpp2, Ephx2, Etf1, Exosc4, F5, Fabp7, Fahd2a, Fbp1, Fbxw5, Fetub, Fgb, Fh, Fmo5, Ftcd, Fth1, G0s2, Gadd45a, Galnt2, Gamt, Gars1, Gdi2, Ghdc, Gjb1, Gk, Glod5,
Glul, Glyatl2, Gnmt, Gspt1, Gys2, Hacl1, Hadh, Hadhb, Hdip1, Herpud1, Hexa, Hfe, Hmga2, Hp, Hprt1, Hrg, Hsd17b2, Hsd3b7, Hspa8, Hspb8, Iars1, Ibsp, Igfbp2, Il1rap, Ilk,
Inmt, Isoc2b, Jade1, Jagn1, Jtb, Junb, Katnbl1, Kcna2, Klkb1, Kmt2b, Lamp2, Lamtor2, Lcat, Leng9, LOC679725, Lrp1, Lrpprc, Lsr, Marf1, Mat2b, Mbl1, Med1, Mpnd, Mrnip, Mrpl18,
Mrps23, Mrps30, Mrps35, Mrps5, Mtarc2, Mtus1, Ndufa3, Ndufb7, Ndufs7, Nedd4, Nifk, Ninj1, Nipsnap1, Nme3, Nob1, Nop53, Npc2, Npm1, Nr1d2, Nrbp2, Nsa2, Nupr1, Oaf, Orm1, Osgin1,
Pabir1, Pacc1, Pah, Paics, Papolb, Pbld1, Pcmtd2, Pcp4l1, Perp, Pgap6, Pgrmc1, Phb2, Pigr, Pip5k1c, Pkp2, Plbd2, Plekhb1, Plg, Plpbp, Pnpla2, Pold4, Polg2, Popdc2, Ppcs, Ppif,
Ppm1f, Prdx1, Prkd3, Psat1, Psma6, Psmc1, Psmd6, Rab29, Rack1, Rad23b, Rai14, Rbm25l1, Rbm8a, Rbp1, Rcl1, Retreg1, RGD1561181, RGD1565889, Rnf128, Rnf130, Rpl10a, Rpl23, Rpl32, Rpl39, Rps10,
Rps15, Rps17, Rps19, Rps20, Rps3a, Rpsa, Rrp7a, Rsl1d1, Sar1b, Sars1, Sec23b, Selenbp1, Sephs2, Serf2, Serpina10, Serpina11, Serpina3m, Serpina3n, Serpina7, Serping1, Serpini2, Shfl, Shmt2, Slc22a7, Slc27a2,
Slc3a2, Slc4a4, Slc66a2, Slc7a12, Smad5, Smim14, Sorbs1, Spon2, Spp2, Srm, Srsf11, Stap2, Stard10, Stat3, Stt3b, Sult1a1, Sult1e1, Tacr1, Tfam, Tgoln2, Timm10, Timm13, Tln2, Tm4sf4, Tmem14c,
Tmem176a, Tmem205, Tmem223, Tmem9b, Tmt1a, Top1, Tor1a, Tpt1, Trim28, Trir, Trnt1, Uba2, Ugdh, Ugp2, Ung, Uqcrc2, Urah, Use1, Vdac2, Vdac3, Vegfa, Vmp1, Vnn1, Vps51, Vrk3,
Vtn, Wdr12, Xylb, Yars1

Down-regulated or lower (271):
Pnrc1, C9, Gckr, Hal, Arap1, Samm50, Banf1, Gsta2, Mif, LOC120101643, Pmpca, Slco1a1, Dhtkd1, Acss2, Itih4, Eif5, Depp1, Cdv3l1, Cdh1, Secisbp2l, Bckdhb, Nedd8, Slc10a1, Pdia5, Hspe1,
Gucy1b2, Abi1, Wbp2, SULT1C1, Prelid1, Rps11, Amfr, Taldo1, Msmo1, Acp2, Pdia3, Hmgcs1, Chka, Mdh2, Ephx1, Etfb, Tat, Grhpr, Tars1, Hmgcr, Rpl10, Stk10, Pklr, Cd74, Sdhb,
Acta2, Copz1, Cavin3, Tst, Pdlim1, Cyp2c22, Slc38a3, Lhpp, RT1-Da, Csrp1, LOC100910973, Nrep, Srd5a1, RT1-DMb, Psmb4, Yipf1, Hnrnpm, Tmed10, Fads2, Ssr3, Plcg1, Sult2a1, Psmd2, Agxt2, Egfr,
G6pc1, Smpd1, Mgst1, Htra1, Mxd4, Ppa1, Slc39a4, Zfp354a, Selenoh, Ethe1, Ugt2b15, Adh1c, Cd14, Psmb9, Tubb4b, Pdia4, Tsku, Serpina3c, Akr1d1, Tyrobp, Cops9, Pgam1, Tmub1, C17h6orf62-ps1, Gck,
Gbe1, Hacd2, Ube2v2, Cyp7a1, Mvd, Swi5, Alb, Litaf, Pgk1, F10, Tsc22d1, Cdh17, Sc5d, Cyp2f4, Carhsp1, Ankrd13c, S100a16, Fdft1, Mat1a, Sod1, Gnb1, Sub1, Csad, RGD1565157, Ebp,
Arhgef19, Me1, Tmem254, Acsl4, Serp1, Selenop, Cth, Gstm1, Ca3, Mrps7, Enpep, Acox2, Snw1, Cyp4f6, Tram1, Slc40a1, Lypla1, Dnaaf9, Nfib, Uqcc2, Bkgd, Tent2, Sumo3, Cbs, LOC685548,
Scp2, Pttg1ip, Nfe2l2, Comt, Larp7, Cxcl12, Lipc, H1f0, Aldh3a2, Clpx, Lamp1, Gstt3, Slc22a18, Map2k5, Selenof, Apoa5, Prph, Septin9, Ldhal1, Lss, Znrf1, Kynu, Ltbp4, Akr1a1, Aif1,
LOC100125365, Ube2l6, Hsd17b6, Enpp3, Pemt, Cyp2a2, Plk2, Isca2, Ppp1r3c, LOC302085, Srsf5, Masp2, Tmem97, Pck1, Ctsc, Sod2, Nnt, Dus1l, Hhex, Fmo1, Psmb3, Ldha, Apoa2, Bmal1, Slco2b1,
Mfsd2a, Dynlt3, Mvk, Pon1, Ip6k1, Pmvk, Vkorc1, Psmg1, Fabp1, Lamtor1, Rdh11, Acsl3, Pts, Echs1, Txn1, Lypla2, Otc, Mrfap1, Stac3, Fam162a, Cdc42, Ccl6, Nsdhl, Avpr1a, Pecr,
Fads1, Acly, HSD3B, Cideb, Adi1, Slc25a33, Cyp2c11, Ier2, Rnls, Cdc50a, Dnajc15, Crem, Pebp1, Napa, Wdr83os, Insyn1, Abcc6, Acadvl, C5l1, Fasn, Ddc, Aifm1, Cyp3a18, Nr1h4, Cpb2,
Tmed7, Akap4, Nt5e, Gc, Nr0b2, Itih3, Hao2, Tpst2, Insig2, Plaat3, Rpl29, Aadac, Rpl12, Hspa5, Mgat4b, Adora3, Ivd, Echdc1, Maob, Bach1, Slc25a25

Set: Atorvastatin-2.5 mg/kg in Corn Oil-Rat-Liver-1d
